PAX3 KD HUMAN GSE16249 CREEDSID GENE 2757 DOWN
Homo sapiens, ChEA3 benchmark signatures

Content: genes that go down after a single transcription factor is knocked out, knocked down or overexpressed (GEO study)

Genes (354):
AASDHPPT, ACADM, ACBD3, ACTB, ACTG1, ACTR3, ADD1, ADD3, ADI1, AFG3L2, ANLN, ANXA1, ANXA2, ARHGAP17, ARL6IP1, ARL8B, ARMCX3, ARPC2, ARPC3, ARPC5L, ASAH1, ASNSD1, ATF4, ATP1B3, ATP5MC3,
ATP6AP1, AURKA, BAG6, BCL2A1, BLCAP, BPNT2, C1D, CALU, CAV1, CBR3, CCNA2, CCNB1, CCNH, CCT8, CDC20, CDCA3, CDK2AP1, CEMIP2, CENPA, CEP170, CEP20, CKS2, CLDN12, CNIH1, CNN3,
COMMD8, COPS5, CORO1C, CPNE3, CRYAB, CSK, CSRP2, CTBP2, CTNNB1, CUEDC2, DCAF7, DDX39A, DDX5, DENND10P1, DENND5A, DENR, DGUOK, DMAC1, DNAJA1, DNAJC19, DNTTIP2, DUT, DYNLL1, DYNLT3, EAF1,
EEF1A1, EFR3A, EID2, EIF1, EIF2S3, EIF3A, EIF5, EMP1, ERH, FABP5, FAIM, FAM174A, FAM177A1, FAM217B, FBXO28, FERMT2, FH, FRMD6, GAGE8, GAPDH, GAS2L3, GHR, GINS1, GMFB, GNB4,
GNG10, GNG5, GNPNAT1, GOLM2, GOLPH3, GOLT1B, GPM6B, GPR143, GPX4, GRSF1, GSKIP, H2AZ1, HJURP, HLTF, HMGN3, HNRNPC, HNRNPDL, HNRNPK, HNRNPU, HP1BP3, HSBP1, HSP90AA1, HSPA1A, HSPD1, HSPE1,
IARS2, ID2, IMP3, IMPA1, IPO7, IQGAP1, JKAMP, KIF5B, KNSTRN, KPNA2, KPNA3, KPNB1, KTN1, LAMTOR1, LDHA, LEPROT, LGALS1, LIMA1, LIN7C, LUM, LUZP6, LXN, LYPLA1, MAD2L1, MAEA,
MAPK6, MATR3, MCM4, MCM6, ME2, METTL23, MICU2, MIR1244-3, MKKS, MMADHC, MMGT1, MOB1B, MORF4, MRFAP1, MRGPRX3, MRPL15, MRPL32, MRPS17, MRPS23, MRPS34, MSMO1, MT-ATP6, MT-ND2, MT-ND3, MT-ND4,
MT2A, MTCH2, MTFR1, MTHFD1, MTMR2, NAA50, NACA, NAP1L1, NARS1, NAXE, NBPF9, NCOA4, NDUFA5, NDUFB6, NDUFV2, NEK7, NNMT, NOL11, NOL12, NOL7, NPTN, NSA2, NT5C3A, NUCKS1, NUF2,
NUP37, OAF, OAZ1, OIP5-AS1, OXSR1, PAICS, PALLD, PANK3, PAPSS1, PCNA, PCYOX1, PEA15, PEF1, PEG10, PFN1, PIGP, PIMREG, PLP1, PLS3, PMP22, PNMA8A, PNPT1, PPA1, PPIP5K2, PPP2R1A,
PRKDC, PROS1, PRPF40A, PSMA7, PSMB5, PTMA, PTP4A1, PTP4A2, PUM1, PYGL, RAB11FIP2, RAB27A, RACGAP1, RAI14, RAN, RAP1B, RASSF3, RBMX, RBPMS2, RDH10, RFLNB, RFTN1, RGPD4, RNF139, ROBO1,
RPA1, RPIA, RPL17, RPL22L1, RPL26L1, RPL30, RPS25, RRM1, RRS1, RTCA, RTN4, S100A10, SCARB2, SCRN1, SDHC, SEPHS2, SEPTIN2, SERBP1, SERINC1, SETP4, SGK3, SHLD2, SHTN1, SLC20A1, SLC25A3,
SLC25A5, SLC26A2, SMIM19, SMIM30, SNAI2, SNCA, SNHG6, SNRNP27, SNRPG, SOAT1, SOD1, SPCS3, SPG21, SPIN1, SPRED1, SRP19, SRP9, SRPRA, SRSF9, SSR1, STARD3NL, STUB1, SUCLA2, SUMO2, SYPL1,
SYTL2, TBCB, TCEAL9, TCERG1, TDP2, TEX2, TGOLN2, TIMMDC1, TMBIM4, TMEM128, TMEM147, TMEM167A, TMEM33, TMEM64, TMPO, TOMM5, TOP2A, TOP2B, TPRKB, TPT1, TPX2, TRAK2, TRMT5, TSLIG1, TSLIG3B,
TSN, TSPAN6, TUBA1A, TUBA1B, TUBA1C, TUBB, TUBB3, TUBB4B, TUBB6, TXNDC12, TYMS, UBA2, UBE2C, UBE2N, UBE2S, UGCG, UNG, UQCRB, UQCRFS1, USP1, UTP3, VDAC2, VMA22, VPS33B, VRK1,
WWTR1, YAP1, YRDC, YWHAQ
